# Apalutamide_NCI-H2347

Organism: Homo sapiens
Source: Harmonizome dataset Tahoe Therapeutics Tahoe 100M Perturbation Atlas
Set type: drug perturbation
Association: gene-drug perturbation associations by differential expression of gene following drug perturbation
Measurement: gene expression by RNA-seq

Apalutamide perturbation in NCI-H2347 cell line (Tahoe Therapeutics)

Increased expression (100):
- ITGA2 (integrin subunit alpha 2)
- NDRG1 (N-myc downstream regulated 1)
- IGFBP3 (insulin like growth factor binding protein 3)
- HSP90B1 (heat shock protein 90 beta family member 1)
- GAPDH (glyceraldehyde-3-phosphate dehydrogenase)
- ASPH (aspartate beta-hydroxylase)
- LDHA (lactate dehydrogenase A)
- APLP2 (amyloid beta precursor like protein 2)
- FN1 (fibronectin 1)
- TRIO (trio Rho guanine nucleotide exchange factor)
- POTEF (POTE ankyrin domain family member F)
- GPRC5A (G protein-coupled receptor class C group 5 member A)
- PLOD2 (procollagen-lysine,2-oxoglutarate 5-dioxygenase 2)
- ENO1 (enolase 1)
- IFI27 (interferon alpha inducible protein 27)
- ELL2 (elongation factor for RNA polymerase II 2)
- ANXA2 (annexin A2)
- FAM3C (FAM3 metabolism regulating signaling molecule C)
- EZR (ezrin)
- DSPP (dentin sialophosphoprotein)
- VEGFA (vascular endothelial growth factor A)
- ZFP36L1 (ZFP36 like 1 zinc finger CCCH-type)
- GRB10 (growth factor receptor bound protein 10)
- ITCH (itchy E3 ubiquitin protein ligase)
- MBOAT2 (membrane bound glycerophospholipid O-acyltransferase 2)
- RAB11FIP1 (RAB11 family interacting protein 1)
- MYH9 (myosin heavy chain 9)
- DSG2 (desmoglein 2)
- PABPC1 (poly(A) binding protein cytoplasmic 1)
- BNIP3L (BCL2 interacting protein 3 like)
- ERRFI1 (ERBB receptor feedback inhibitor 1)
- TMF1 (TATA element modulatory factor 1)
- RALGPS2 (Ral GEF with PH domain and SH3 binding motif 2)
- TXNIP (thioredoxin interacting protein)
- LMO7 (LIM domain 7)
- P4HA1 (prolyl 4-hydroxylase subunit alpha 1)
- UBA6 (ubiquitin like modifier activating enzyme 6)
- LAMB3 (laminin subunit beta 3)
- STAT1 (signal transducer and activator of transcription 1)
- MSN (moesin)
- MAP1B (microtubule associated protein 1B)
- LAMC2 (laminin subunit gamma 2)
- ERBIN (erbb2 interacting protein)
- FTH1 (ferritin heavy chain 1)
- NRIP1 (nuclear receptor interacting protein 1)
- SERPINB1 (serpin family B member 1)
- HMGA1 (high mobility group AT-hook 1)
- FLNB (filamin B)
- CDCP1 (CUB domain containing protein 1)
- CTNNA1 (catenin alpha 1)
- IQGAP1 (IQ motif containing GTPase activating protein 1)
- FHIP1A (FHF complex subunit HOOK interacting protein 1A)
- ARRDC3 (arrestin domain containing 3)
- SLTM (SAFB like transcription modulator)
- CTSB (cathepsin B)
- ESYT2 (extended synaptotagmin 2)
- PTK2 (protein tyrosine kinase 2)
- PKM (pyruvate kinase M1/2)
- PARP14 (poly(ADP-ribose) polymerase family member 14)
- MACF1 (microtubule actin crosslinking factor 1)
- P4HB (prolyl 4-hydroxylase subunit beta)
- HSP90AB1 (heat shock protein 90 alpha family class B member 1)
- SMURF1 (SMAD specific E3 ubiquitin protein ligase 1)
- CD44 (CD44 molecule (IN blood group))
- EIF4G2 (eukaryotic translation initiation factor 4 gamma 2)
- TPM3 (tropomyosin 3)
- NR3C1 (nuclear receptor subfamily 3 group C member 1)
- OPTN (optineurin)
- ARHGAP29 (Rho GTPase activating protein 29)
- FHIT (fragile histidine triad diadenosine triphosphatase)
- PPARD (peroxisome proliferator activated receptor delta)
- PCM1 (pericentriolar material 1)
- PLEKHA5 (pleckstrin homology domain containing A5)
- TSC22D2 (TSC22 domain family member 2)
- RNF19A (ring finger protein 19A, RBR E3 ubiquitin protein ligase)
- DUSP10 (dual specificity phosphatase 10)
- ADAM9 (ADAM metallopeptidase domain 9)
- SPATS2L (spermatogenesis associated serine rich 2 like)
- CLDN4 (claudin 4)
- YWHAZ (tyrosine 3-monooxygenase/tryptophan 5-monooxygenase activation protein zeta)
- DTNA (dystrobrevin alpha)
- FBXO32 (F-box protein 32)
- AKAP9 (A-kinase anchoring protein 9)
- RIOK3 (RIO kinase 3)
- JUP (junction plakoglobin)
- SEMA3A (semaphorin 3A)
- MYO6 (myosin VI)
- SBF2 (SET binding factor 2)
- ABCA1 (ATP binding cassette subfamily A member 1)
- MYO5B (myosin VB)
- MAML2 (mastermind like transcriptional coactivator 2)
- MYO10 (myosin X)
- DDX60 (DExD/H-box helicase 60)
- ACBD3 (acyl-CoA binding domain containing 3)
- EFNA5 (ephrin A5)
- VEZT (vezatin, adherens junctions transmembrane protein)
- GBE1 (1,4-alpha-glucan branching enzyme 1)
- FNBP1L (formin binding protein 1 like)
- BRD2 (bromodomain containing 2)
- MDM2 (MDM2 proto-oncogene)

Decreased expression (100):
TPT1, PTMA, HSPA5, TMSB10, RPL35A, GNAS, RPL34, RPL23, SLC38A1, TMSB4X, RPS24, RAD21, RPL9, RPL37A, RPS3, RPS8, BHLHE40, SAMD4A, RPS23, GARS1, RPS29, RPL32, PDLIM5, RHEB, SCD,
RPS25, INTS6, RPLP2, RPL30, RPS27A, RPL37, RPS19, HMGB2, MARCHF6, RPS13, TM4SF1, RPL5, RPLP0, RPL11, GNB1, CCND1, MKLN1, VCL, RPLP1, SMG7, EIF1, RPL36, NAP1L1, ARHGAP20, RPL19,
RPL4, CANX, RPS6, ABTB2, LRRFIP2, RPL27A, RPS12, GPBP1, RPS10, RPS21, S100A10, AHNAK, G0S2, NUCKS1, RPL7A, ZFAND3, ARF1, PTP4A2, RPS16, UQCRB, RPL6, FTL, CAVIN1, RPL31, RPL12,
CDK13, NCOA7, ARL6IP1, RPS17, RPL38, ANKLE2, EEF1D, IFRD1, NAMPT, TFRC, PPP1R15B, TBCA, GADD45A, RPL15, MSMO1, RPS20, DEK, ELF2, PLAU, ISG15, RPL8, KDM3A, ANKRD10, PEG10, RTN3
